# AR knockdown 96h HA1E

Organism: Homo sapiens
Source: Enrichr library L1000 Kinase and GPCR Perturbations
Set type: genes differentially expressed after knockdown, knockout, mutation or overexpression of the named gene
Resource: https://clue.io/

Up-regulated or higher (300):
CSPP1, PLAAT2, NTN3, THRA, TLX2, HSF1, CRYBA1, PRKN, POLR2A, TRMU, CACNA1I, CREBZF, PHLPP1, SERGEF, NYX, AZGP1P1, GTPBP4, CD180, LSR, DYRK1B, HAPLN2, IRF4, NPFF, MYOG, PP14571,
PTPN12, TMEM208, ADRA2B, GPR27, CHRNB2, TAOK2, GUCY2D, RPS2P45, ZNF205-AS1, OMG, TMEM74B, LAMA1, NUP50, C14ORF56, ERAP2, ZNF613, RANBP17, CEBPE, CARD9, BTRC, FTCD, GLP2R, POM121L2, PEG10, ZNF576,
INPP5K, MYT1, TBL2, SLC6A12, PDCD1, ATG13, EPHA1, GJD2, TLX3, ING4, GRM8, LFNG, PTPN6, S100A5, ABCA4, RPL10, NSD3, NDOR1, LYZL6, RPS28, MAU2, XYLB, ASIC3, DTNB, TMEM94,
RMND5B, HS2ST1, ZNF518A, PRR34, NIPAL3, RAB11B, RPL18, RFX1, PTPRU, KATNBL1, PCDHGA11, C2orf72, MPIG6B, SLC4A5, AVL9, ZC3H7B, CDC73, ADARB2, MYH15, DNAH2, CHRNA4, C10orf95, ZNF10, NOP16, FLJ13224,
ZNF614, TEX41, H2AC18, ZNF227, SLC6A2, GGA2, WAC, SOX15, TBCD, PPP2R5B, E2F1, PIK3C3, ZNF473, SLC26A1, MAPK11, MOS, NCBP3, LLGL1, P2RX2, ZBTB7B, COBL, RBM12B-AS1, GDAP2, FAM204A, ADCYAP1R1,
BCL2, SLC7A4, ATXN7L1, LHX5, NECTIN1, FBXO38, ADGRF1, PPP5C, SAA3P, OSBPL7, TIAL1, LOC440792, IRGC, DRICH1, CDK5R1, LMTK2, SLC49A3, APOBEC3F, DGKE, RND3, ZNF343, UVRAG, WSCD2, SLC12A9, RECQL4,
PTGS2, KCND2, CCDC33, AFF4, ASMTL-AS1, BMP8A, MTHFR, PEX16, NEUROD4, SMNDC1, NENF, UBXN1, BFAR, LOC730227, ARMH3, CFAP70, TBX4, DSCC1, CFAP410, OCEL1, SEC14L4, TGFA, TNNT2, PFN1, TEX261,
SUPT7L, ABCB9, CEACAM6, GRIN2D, PVT1, ZNF274, CA5BP1, MRM1, AFF3, H4C2, KCNH1, ZNF45, SYK, CRYBB1, CTAGE9, FFAR3, H4C7, STEAP1, ANKS1B, TNR, FGFR2, ATXN2L, SLC39A9, KLF17P1, KDM5A,
LARP4B, TBKBP1, JMJD6, DOCK9, AKT2, ZNF460, GON4L, TTC38, TSSK1B, PRLH, MCM3AP, GABRA3, PCDH1, AKAP17A, RGR, TMLHE, FASLG, FER1L4, ERN1, RIF1, ARHGEF1, PICK1, SPHK2, MSTN, HNF4A,
RPP38, CSNK2A2, CDK13, RAB6A, FAM120C, PFKFB4, TRIM48, CRLF2, HIGD1B, EDRF1, SHARPIN, ZFTRAF1, THAP3, NEUROG3, RUNX2, TNPO2, SBF1, BRAP, IL21, NTSR2, SCN10A, RASGRF1, CNPPD1, NEU2, ETV1,
ERBB3, EFR3B, GOLGA8G, MLLT10, KIF17, POU6F1, BTN2A3P, BAZ2A, CACNA1B, MASP2, MARK2, ST6GALNAC2, CDK17, KRT19P2, PRRG2, VPS53, CIITA, OR7C1, APC2, LOC284244, RBMXL2, RPL7, ZKSCAN5, PACRG, TRGV5,
EXOSC4, DDX42, FLJ20712, FSTL4, HLA-DRB6, FSCN2, SYT12, SLC25A42, LIM2, ESRRA, PRPF18, SLC66A1, MYBBP1A, CPLANE2, KCNH4, ZCWPW1, LOC100130741, FAM182A, HYDIN, URB1, FKBP4, PDGFB, DHX34, ZC2HC1C, AIRE

Down-regulated or lower (300):
PADI4, UNC45A, WNT16, TNKS, HHLA2, USP21, HTT, CDC25C, FAM66D, ACO1, RXFP3, NUSAP1, MYOZ3, SERPINA3, HMGB1, BBS7, TPSG1, XRCC6, NDUFA9, CSNK1A1, CPSF6, SMPD1, ENTPD2, EFNA5, PSMD9,
EYA3, FGF16, SMARCAL1, USP29, FAM86C1P, FXN, FSTL1, FGF8, PSMB5, RPS6, PGRMC1, MACROH2A1, OR12D3, NAGA, CUL5, VCL, HSD17B10, FSHB, ELF2, PCDHGC3, APBB1, PREX2, BCKDHB, ACHE, TARDBP,
C14orf93, POLR2L, SKA1, F2RL2, NRG1, PIK3R4, SDC3, GPR39, ECT2, ERCC6L, DENND6B, PRDM10, DEXI, POLG, ACAP2, FCN2, GNL3LP1, CCNB1, KIF18A, TADA2A, EDN2, CRYGC, MDH1, ALDH7A1, HBS1L,
PDLIM7, LPP, TADA3, P3H1, PPARD, PSMC1, NCAPD2, GOLGA2, NCAPH, CEP250, TPSD1, ARHGAP28, PRR14, SRF, CPLX2, OCM2, RPS13, BLMH, HEMK2, DGCR11, IFNA7, PRKAA1, GUCA1B, SNRPA1, ARHGAP11A,
P3H3, HAND2, PHLPP2, FAM168B, LOC57399, RBL1, CENPF, NUP93, DPH2, CDC23, HTR1F, PNMA1, P2RY4, ELP6, KARS1, ZNF446, HNRNPH3, WDR59, INTS11, BTN1A1, STAG1, NKX6-1, BUB1, SIGLEC7, NEK2,
GPR15, PLK4, GLI3, MRC2, CHRNB3, RFXAP, GH2, ABL2, SLC9A3, EMC1, SLC12A4, CENPI, COL4A1, COQ3, KIR2DL1, TAAR5, DDX52, DPF3, ROR1, CINP, NACA2, ARR3, CCN2, RPUSD2, MSN,
SMIM8, SSTR1, HELZ, CRYZL1, POLR2B, SAFB, SMAD9, BRCA2, TUBGCP4, JPH2, PTCH2, MED16, DDAH1, EI24, FBXO5, HNRNPM, CCHCR1, ZCCHC4, DRD4, SLC6A5, ARMC9, SCIN, RAD51B, BLVRA, TXNRD2,
CCT8, TRBV10-2, PHACTR4, SP3P, CLEC1B, IL1RAPL2, PRPH2, TFDP1, NKAPD1, TRPM3, TSC1, FEZ2, CANT1, GNA11, WDR62, GLRA1, TMEM238L, SHMT1, RAB11FIP3, GFER, WIF1, COL1A1, PDXDC1, PMM2, ACAT2,
RAP2B, NDUFS3, ABI2, CASQ1, ASMT, SCN8A, SNX4, BCAP29, NPY2R, EIF5A2, ONECUT1, SVEP1, GMEB2, ANAPC1, LAMA4, COL6A2, GIPR, IQGAP1, SLC25A22, ZSCAN2, MYCT1, KLHL20, TUBB1, MIS18A, MKS1,
ANAPC13, CER1, P2RY1, SNTB2, MAP3K6, PCM1, DLEU2, DLD, GAS2L1, PI4KA, RPS27, HNRNPC, ITSN1, RBFA, ST8SIA2, HOXD11, TUBGCP5, NAGLU, KIF4A, COL19A1, ENTREP3, ASIC4, ADCY10, OTUD4, MLL4,
SSTR5, MAP7D3, DUS4L, NUP54, SKIC3, DPH5, FAAP24, TOP3A, DAB1, ATG10, PLGRKT, DICER1, CEP43, NIN, XPO4, ASTE1, UBASH3A, GALR1, COA7, TEDAR, NUP188, ARID4A, MTMR8, CCN1, MRPL39,
TTI2, CNTLN, HOXD13, NRDE2, MVD, DOP1B, MMP19, TAPBP, CZIB, POMT1, SMC4, POGLUT2, ANKRD34C, RCOR1, KLHL22, IFNGR2, BTBD7, SMIM2, VPS13A, NUP153, PTPN2, GTSE1, BRD3, HNRNPD, MRPS11
